# Cefoxitin

Organism: Homo sapiens
Source: Enrichr library LINCS L1000 Chem Pert Consensus Sigs
Set type: genes differentially expressed after treatment with a drug or compound
Resource: https://maayanlab.cloud/sigcom-lincs/#/Download

Up-regulated or higher (244):
A2M, ABCC4, ACKR1, ACO2, ACSL1, ACSL3, ADAM9, ADARB1, ADCY1, ADGRA3, AEBP1, ALDH1A3, AP2A2, APOBEC3B, APOLD1, AQP3, ARID1A, ASRGL1, ATP8B1, BCAM, BTBD3, CADM1, CALCA, CARD10, CASP2,
CAV1, CBR3, CBX1, CCL5, CCNB2, CD1E, CD7, CD93, CDC42EP3, CDH1, CDH6, CDKN1B, CHMP4A, CHST1, CIT, COL15A1, COL18A1, COL2A1, COL6A2, COL6A3, COL9A3, CORO1A, COXFA4L2, CPA3, CPB1,
CPE, CRISPLD2, CSE1L, CSRP1, CST7, CUX1, CXCL1, CXCL8, DCBLD2, DDHD2, DEFB1, DEGS1, DYSF, EIF4G1, EPHA4, EPHB2, FCMR, FGFR1, FNBP1, FOXM1, FZD10, GMNN, GNA11, GNG11, GRB7,
GRWD1, GTPBP8, HGSNAT, HLA-DQB1, HMG20B, HMGCS1, HOXB2, HOXD1, HPCAL1, HPRT1, HSPA8, IARS2, IL13RA2, IL16, IL6R, IL7R, IMMT, IMPA2, JAK1, KIF23, KLHL21, KLK11, KPNA2, KRT1, KRT14,
KRT17, LAMP3, LAPTM4B, LARS2, LCN2, LEF1, LIF, LRPPRC, LRRC17, LSM5, LTB, LYPD1, MARCKS, MAT2A, MATN2, MCAM, MEOX1, MFSD12, MICAL2, MMP10, MMP7, MNS1, MOAP1, MTUS1, MUC16,
NBN, NCALD, NEFH, NME4, NOTCH2NLA, NPIPB3, NPTX1, NR2F1, NR2F2, NRIP3, OGDH, ORC6, PAEP, PARM1, PBK, PCM1, PCNA, PCSK1, PDGFRL, PDZK1, PEG10, PFKP, PFN2, PGAM1, PGGHG,
PHKA2, PIP, PITPNC1, PLK1, PLXDC1, PNMA1, PPT1, PRC1, PRDX2, PRKAR1A, PTDSS1, PTK2, PVALB, RACGAP1, RDH11, RELB, REV1, RGCC, RGS1, RIN3, RNF144A, ROBO1, RPS4Y1, RPS6KA3, RRM1,
RRM2, RRS1, RUNX3, S100A2, SCGB1D2, SCNN1A, SDC2, SDHA, SEMA3A, SH3BP4, SHCBP1, SIRT3, SLC16A6, SLC22A4, SLC27A3, SLC47A1, SMAD1, SNAP25, SNRK, SOBP, SORL1, SPAG5, SPARC, SPARCL1, SPC25,
STK10, STUB1, TACSTD2, TBC1D1, TBC1D31, TBC1D8, TCIM, TECPR2, TEX10, TGFA, THY1, TJP2, TLK2, TMEM131, TNC, TNFRSF25, TOB1, TPSAB1, TPSB2, TRIM14, TRIM29, TRIM44, TRIP12, TSPAN4, TUBB6,
TXNDC9, UBE2C, UBE2E3, UCHL1, UGDH, USP22, USP4, UTP18, VPS28, VWF, WFDC2, WT1, XCL1, ZC3H4, ZKSCAN1, ZNF512B, ZNF652, ZNF721, ZW10

Down-regulated or lower (245):
ABCA8, ADA, ADH1B, ADH1C, ADH5, ADIPOR2, ADIRF, AGR2, AHNAK, AKR1A1, AKR1C3, ALCAM, ALDOB, AMIGO2, ANK3, ANOS1, ANXA1, ANXA10, ANXA5, AOX1, APOC1, ARMCX6, ATF4, BAALC, BCHE,
BEX4, BLNK, BST2, C9, CA2, CALR, CARHSP1, CCR1, CD163, CD164, CD52, CDK2AP2, CDKN1A, CDKN1C, CDO1, CEACAM6, CEBPB, CFD, CHI3L1, CHST15, CLIC1, CLIC3, CREG1, CRP, CST3,
CTH, CTSB, CTSZ, CYBA, CYP11A1, CYP2C9, DCN, DDIT3, DDIT4, DENND1B, DMD, DSE, DSP, DUOX2, DUSP5, EDEM2, EFEMP1, EIF5, EIF5A, F3, FABP1, FBP1, FCGBP, FEZ1, FHL1,
FKBP11, FPGS, FTH1, FUT8, FUT9, FXYD3, FXYD5, FXYD6, GADD45B, GALNT10, GAP43, GATA6, GBP2, GHR, GLRX, GLUD1, GNAS, GPX1, HACD1, HAMP, HBP1, HDDC2, HEBP2, HEPH, HERPUD1,
HGF, HMOX1, HOPX, HPGD, HSD17B2, HSPA13, HSPB7, ID1, ID2, IER2, IFI16, IFI27, IFI30, IGFBP1, IGFBP6, IL33, IRAK3, IRS2, KLF11, KRT20, KRT7, KRT8, LAPTM4A, LAT2, LEPR,
LGALS4, LMBRD1, LMCD1, LMO2, LMO4, LUM, LYVE1, MAB21L2, MAGOH, MAMLD1, MAOA, MAP1LC3B, MAPKAPK2, MBOAT2, MEF2C, MFAP5, MFGE8, MN1, MORC4, MSX1, MT1E, MT1F, MT1G, MT1H, MT1HL1,
MT1M, MT1X, MT2A, MTMR11, MYBPC1, MYOT, MZB1, NAP1L3, NFASC, NPC2, NUPR1, NXT2, OLFML3, PBX1, PDE8B, PDGFRA, PDIA4, PDIA6, PIP5K1B, PITX1, PLAAT3, PLAAT4, PLAC8, PLAT, PLEK2,
PLP1, PLSCR4, PMP2, POSTN, PPIC, PSAT1, PSD3, PSMB1, PSMD10, PTGIS, PTP4A1, PTPRZ1, RAB9A, RABAC1, RALGDS, RBM34, RPS27L, RTN2, S100A8, S100A9, S100P, SAMSN1, SCRG1, SDF2L1, SELENOT,
SERF2, SERPINA3, SERPINB9, SERPING1, SLC7A5, SLC7A7, SLCO4A1, SLN, SLPI, SMAD6, SOX11, SPINK1, SPINT2, SQSTM1, SRC, SSR4, ST3GAL5, STAR, STK26, STX7, TAF10, TFF1, TFF2, TFPI, THBS2,
TIMP3, TM4SF20, TM4SF4, TMEM50B, TMEM59, TNNC1, TNNT1, TNS3, TP53I3, TPBG, TPD52L1, TPST2, TSC22D3, TSPAN13, TSPAN6, TTN, UGT2B15, VNN1, VSIG4, ZFP36L2
